Gene list: NOXO1
Species: Homo sapiens
Database: Harmonizome dataset LINCS L1000 CMAP CRISPR Knockout Consensus Signatures
Description: NADPH oxidase organizer 1. This gene encodes an NADPH oxidase (NOX) organizer, which positively regulates NOX1 and NOX3. The protein contains a PX domain and two SH3 domains. Alternatively spliced transcript variants encoding multiple isoforms have been observed for this gene. [provided by RefSeq, Jun 2012] (NCBI Entrez Gene Database, 124056)
Link: https://ncbi.nlm.nih.gov/gene/124056
Set type: gene perturbation
Association: gene-gene associations by differential expression of gene A following perturbation of gene B
Measurement: gene expression by L1000 assay

Increased expression (249):
WT1, GNAS, FRS2, CHKB, LGALS3BP, CXCL10, IFI27, AOC1, CFB, PRAME, NUSAP1, PCLAF, PCP4, IFI44L, MAF, GALNT12, RELB, SELENOP, H2BC5, EPHB2, IFITM1, TYMS, NFKBIE, DNAJA3, CD69,
GRIA2, MEIS1, PRSS21, HSD11B2, MAGEA3, COL4A5, MSX1, TGM2, SCG5, LCN2, PLAT, SLC44A4, VCAM1, OLFM4, PHACTR2, COL4A6, IFI44, EGR1, TUBB2A, NEFM, GSN, ROBO1, JUNB, NUPR1, IL13RA2,
BTBD3, ALDH1A2, C1QA, OAS3, CHGB, PLAU, SH3BGRL, PCNA, RSAD2, MMP9, BEX3, CEACAM1, ATP9A, AHNAK2, IFITM3, H1-2, H2AC6, IFI35, KANK2, MECOM, CTSB, EHF, MFAP5, CCL20, MMP12,
TNC, ADARB1, PEA15, TRAF5, RGS16, GBP1, SERPINH1, CXCL3, IFI6, RGCC, ABHD4, CALD1, MEN1, ARSL, CNN1, SMTN, S100A2, H2BC9, CXCL11, TMPRSS2, GPER1, XPO7, STOM, TNFAIP3, DENND2B,
LEF1, SCARB2, PI3, NME4, MX2, EDNRA, PNMA8A, SOCS1, PARP12, CHMP7, GJA1, PEG10, HBD, COL18A1, OAS1, RBPJ, SPR, PLTP, NT5E, COL5A1, CEACAM6, COL9A3, CDC42EP3, SLC16A1, EHBP1,
TSC2, DUSP2, HOXB13, MDM2, PRKCA, BMERB1, H2BC21, ITGA6, MMP14, IDO1, BCHE, CUX1, HTR2B, CFI, REEP1, GOLM1, IGLL1, TMEM158, A2M, RAB23, TSPAN8, PARVA, SEMA3B, MITF, UBE2L6,
DNAJA1, MEG3, LEFTY1, OAS2, SEMA3C, KRT6A, ZWINT, SNHG32, SELENBP1, TGFBR2, RAMP1, GLUL, MEP1A, TCEAL9, LAPTM4B, DLK1, ADGRE5, MMP7, H2BC12, GOLIM4, MMP8, DNAJC12, MXRA7, HAND2-AS1, SYT11,
ATP6V1B2, TMPRSS4, SLC1A3, C1S, IRF9, CRNKL1, CCL4, BTG2, MAP7, MMP11, C1QB, DDX60, RNF144A, CD177, NFKB1, MAVS, SAMD9, NR4A2, TOX3, MTUS1, XIC, HLTF, TLN1, WDR82, FAXDC2,
RRM2, CDH11, TBC1D16, LOXL1, EPYC, PRKACB, SLC2A1, ITK, ENPP2, PJA1, CDH17, BTG3, RPIA, ELANE, BST2, DMBT1, SLC25A13, TNS1, NDRG1, PLBD1, BMP1, KLF4, SORD, EMX2, KCNH2,
USP18, LGALS9, C2, CST7, SLCO2B1, PRTN3, NCAM1, RAD23B, CDA, COMP, TCAF1, MX1, KIFAP3, SIAH2, TMEM176B, GTF2IRD1, HLA-DRA, CTPS1, DDR2, CFTR, TSC22D1, HLA-B, ZCCHC14, REXO2

Decreased expression (250):
IKZF1, MEF2C, IARS2, MYBPC1, ACTA1, SLC1A1, ARHGAP29, SCGB2A2, TNNI2, FABP7, PRR7, SDC1, TTN, ZBTB18, ADI1, KRT7, RTN2, MYL2, MB, DPYSL2, TBC1D9, KLHL41, RPS4Y1, MYL1, NQO1,
GABRP, PADI2, POSTN, CFD, AZGP1, FABP4, SLN, TNNC2, MYOT, SCGB1D2, CD86, ANXA10, KCNJ16, CDH1, TOB1, KRT19, S100P, EEF1A2, MYL11, VTCN1, TAGLN, F12, NFIB, PIP, PLK1,
CYB5R2, TYRP1, MYH2, PLAAT3, CKM, FBP1, CYB5A, PLK2, NTRK2, CYP1B1, HEBP2, ACAT2, ACTN2, ENTREP1, ADD3, PLIN2, CYBA, BHLHE41, STC2, ACD, UCP2, GSTA1, TNNC1, TNNI1, SEPTIN10,
KCTD12, KRT23, PLPP2, MYOM2, HOMER3, TACSTD2, HHEX, HILPDA, S100A11, ZNF395, CSRP3, RXYLT1, FMO2, RETREG1, MYBPC2, ICAM2, NMRK1, ENAH, AMPD1, ARMCX2, CXCL14, GRAMD1C, SDF2L1, ENO3, COBL,
PERP, SMYD2, DOK5, GLIPR1, PKIA, NAMPT, TPD52, HYOU1, CRIP1, ACTC1, RNF128, SPA17, JPT1, CYRIA, TPM3, LGALS13, ALCAM, ALOX5, RBM47, VDAC1, VAMP8, USP13, CHST15, MYO5C, PDE4B,
YTHDF1, RAP2A, ATP1A2, PTER, CRELD2, AKR1C2, NEBL, LY75, CA3, SPINT2, ADIRF, LGALS3, FAM174B, AKR1C1, SLC5A6, AKAP1, MYOZ2, CCNC, CEP15, RUFY3, TGFA, LDB2, FZD6, PDE4DIP, TNNT1,
LYPLA1, ADGRG6, CTBP2, SH2B2, NTAQ1, BBOX1, GPRC5A, CAV2, PELI1, CD300A, LMCD1, PFDN4, ACSBG1, NPY1R, GLDC, PROM1, RBM3, MIPEP, DAPK1, THBD, CRLF1, SWAP70, FCGR2B, GCHFR, LEPR,
PYCARD, ACSL1, ANO1, ADIPOQ, ELF5, CASQ1, CRIM1, NOL3, TMBIM6, GNG11, DDX11, TFF3, TECR, PYGM, MDFIC, FRZB, MYH1, MYDGF, ENPP4, TSPO, TSPAN13, TPBG, BHMT, FSTL1, MT1M,
PIMREG, NOTCH3, NEK2, RAB36, SPC25, NNMT, OGFRL1, MYOZ1, MYBL1, PDK4, ERBB4, ATP2A1, MRPL33, DSE, CXCL5, DHRS2, F3, MZB1, PDLIM5, PXMP2, TNNT3, GCLM, CLC, LY86, CSRP2,
GBA3, ADH1B, FOXG1, PTPRE, PLIN1, SH3YL1, LGALS1, CD36, GLA, GPX3, EIF5A, FST, INHBB, GPX4, MME, SELENOW, RADX, XPNPEP1, KCNJ2, TEX10, AQP9, ACAT1, HOXC6, SMPX, HMGN3
